Gene set: CPC011 A549 6H-BRD-K37798499-10.0
Species: Homo sapiens
Database: Enrichr library LINCS L1000 Chem Pert
Set type: genes differentially expressed after treatment with a drug or compound
Resource: https://clue.io/

Up-regulated or higher (121):
- CLPX (caseinolytic mitochondrial matrix peptidase chaperone subunit X)
- BTD (biotinidase)
- BAG3 (BAG cochaperone 3)
- NR4A3 (nuclear receptor subfamily 4 group A member 3)
- FOXC2 (forkhead box C2)
- CCNE2 (cyclin E2)
- MT1G (metallothionein 1G)
- OCEL1 (occludin/ELL domain containing 1)
- IFNW1 (interferon omega 1)
- CCHCR1 (coiled-coil alpha-helical rod protein 1)
- DTX2 (deltex E3 ubiquitin ligase 2)
- CALU (calumenin)
- ADSL (adenylosuccinate lyase)
- ADCY2 (adenylate cyclase 2)
- AP2S1 (adaptor related protein complex 2 subunit sigma 1)
- HEBP1 (heme binding protein 1)
- FAM30A (family with sequence similarity 30 member A)
- MAP2K2 (mitogen-activated protein kinase kinase 2)
- KIF22 (kinesin family member 22)
- C11orf71 (chromosome 11 open reading frame 71)
- CASP1 (caspase 1)
- UBQLN2 (ubiquilin 2)
- OR10J1 (olfactory receptor family 10 subfamily J member 1)
- JMJD7 (jumonji domain containing 7)
- ARHGEF2 (Rho/Rac guanine nucleotide exchange factor 2)
- CD44 (CD44 molecule (IN blood group))
- HUS1 (HUS1 checkpoint clamp component)
- IL16 (interleukin 16)
- ARID4B (AT-rich interaction domain 4B)
- TBXA2R (thromboxane A2 receptor)
- OGT (O-linked N-acetylglucosamine (GlcNAc) transferase)
- SYTL2 (synaptotagmin like 2)
- INPP5K (inositol polyphosphate-5-phosphatase K)
- TMEM156 (transmembrane protein 156)
- PVR (PVR cell adhesion molecule)
- TERF2IP (TERF2 interacting protein)
- GUF1 (GTP binding elongation factor GUF1)
- TMEM59L (transmembrane protein 59 like)
- NPAS2 (neuronal PAS domain protein 2)
- ENC1 (ectodermal-neural cortex 1)
- APOE (apolipoprotein E)
- C6orf62 (chromosome 6 open reading frame 62)
- FKBP1A (FKBP prolyl isomerase 1A)
- AP1M2 (adaptor related protein complex 1 subunit mu 2)
- ARL4A (ARF like GTPase 4A)
- DIPK2B (divergent protein kinase domain 2B)
- STXBP1 (syntaxin binding protein 1)
- ZBTB24 (zinc finger and BTB domain containing 24)
- DLEC1 (DLEC1 cilia and flagella associated protein)
- RTN3 (reticulon 3)
- JAKMIP2 (janus kinase and microtubule interacting protein 2)
- SEC63 (SEC63 protein translocation regulator)
- LCN2 (lipocalin 2)
- IL21R (interleukin 21 receptor)
- ATP5F1D (ATP synthase F1 subunit delta)
- ATP6V1E1 (ATPase H+ transporting V1 subunit E1)
- TRPM3 (transient receptor potential cation channel subfamily M member 3)
- CFLAR (CASP8 and FADD like apoptosis regulator)
- MSX1 (msh homeobox 1)
- BNIP3 (BCL2 interacting protein 3)
- IFNGR1 (interferon gamma receptor 1)
- MEIS3P1 (Meis homeobox 3 pseudogene 1)
- TAF1D (TATA-box binding protein associated factor, RNA polymerase I subunit D)
- HSPG2 (heparan sulfate proteoglycan 2)
- NPHP4 (nephrocystin 4)
- IL12A (interleukin 12A)
- PROM1 (prominin 1)
- RREB1 (ras responsive element binding protein 1)
- UBE2C (ubiquitin conjugating enzyme E2 C)
- HTR3A (5-hydroxytryptamine receptor 3A)
- MYO1F (myosin IF)
- TFCP2 (transcription factor CP2)
- BRD3OS (BRD3 opposite strand)
- IGKC (immunoglobulin kappa constant)
- SYNRG (synergin gamma)
- ARPC2 (actin related protein 2/3 complex subunit 2)
- ANKRD26 (ankyrin repeat domain 26)
- MTMR7 (myotubularin related protein 7)
- ITPR1 (inositol 1,4,5-trisphosphate receptor type 1)
- DCAF11 (DDB1 and CUL4 associated factor 11)
- LPAR2 (lysophosphatidic acid receptor 2)
- REX1BD (required for excision 1-B domain containing)
- LAMA2 (laminin subunit alpha 2)
- PPP4C (protein phosphatase 4 catalytic subunit)
- IGFBP1 (insulin like growth factor binding protein 1)
- FERMT2 (FERM domain containing kindlin 2)
- HLTF (helicase like transcription factor)
- ASB4 (ankyrin repeat and SOCS box containing 4)
- FBXO21 (F-box protein 21)
- P2RY2 (purinergic receptor P2Y2)
- ZNF768 (zinc finger protein 768)
- ANK1 (ankyrin 1)
- DGCR6L (DiGeorge syndrome critical region gene 6 like)
- PIP4K2A (phosphatidylinositol-5-phosphate 4-kinase type 2 alpha)
- LONP2 (lon peptidase 2, peroxisomal)
- KBTBD2 (kelch repeat and BTB domain containing 2)
- LAMB4 (laminin subunit beta 4)
- TAF6 (TATA-box binding protein associated factor 6)
- ELAVL2 (ELAV like RNA binding protein 2)
- HFE (homeostatic iron regulator)
- ZNF10 (zinc finger protein 10)
- BTBD7 (BTB domain containing 7)
- SLC27A3 (solute carrier family 27 member 3)
- HLF (HLF transcription factor, PAR bZIP family member)
- SMC3 (structural maintenance of chromosomes 3)
- ITCH (itchy E3 ubiquitin protein ligase)
- ARSD (arylsulfatase D)
- NRG1 (neuregulin 1)
- YIPF1 (Yip1 domain family member 1)
- PSG3 (pregnancy specific beta-1-glycoprotein 3)
- NOX4 (NADPH oxidase 4)
- ISL1 (ISL LIM homeobox 1)
- HUNK (hormonally up-regulated Neu-associated kinase)
- NCR3 (natural cytotoxicity triggering receptor 3)
- MOCS2 (molybdenum cofactor synthesis 2)
- NR1H2 (nuclear receptor subfamily 1 group H member 2)
- DDB2 (damage specific DNA binding protein 2)
- NBR1 (NBR1 autophagy cargo receptor)
- HSPA1L (heat shock protein family A (Hsp70) member 1 like)
- NUP214 (nucleoporin 214)
- OLFM1 (olfactomedin 1)

Down-regulated or lower (66):
- ABCC8 (ATP binding cassette subfamily C member 8)
- APAF1 (apoptotic peptidase activating factor 1)
- ARAP2 (ArfGAP with RhoGAP domain, ankyrin repeat and PH domain 2)
- ARHGAP35 (Rho GTPase activating protein 35)
- ARTN (artemin)
- ASB1 (ankyrin repeat and SOCS box containing 1)
- ASIC2 (acid sensing ion channel subunit 2)
- ASMT (acetylserotonin O-methyltransferase)
- ATG12 (autophagy related 12)
- ATP5MJ (ATP synthase membrane subunit j)
- ATP6V1C1 (ATPase H+ transporting V1 subunit C1)
- ATXN7L1 (ataxin 7 like 1)
- BABAM2 (BRISC and BRCA1 A complex member 2)
- BCAT1 (branched chain amino acid transaminase 1)
- BEND5 (BEN domain containing 5)
- BMP7 (bone morphogenetic protein 7)
- CAMK2B (calcium/calmodulin dependent protein kinase II beta)
- CAPNS1 (calpain small subunit 1)
- CAPRIN1 (cell cycle associated protein 1)
- CASP10 (caspase 10)
- CDC42 (cell division cycle 42)
- CDKL5 (cyclin dependent kinase like 5)
- CDV3 (CDV3 homolog)
- CENPM (centromere protein M)
- CHD3 (chromodomain helicase DNA binding protein 3)
- CHIC2 (cysteine rich hydrophobic domain 2)
- CIB2 (calcium and integrin binding family member 2)
- CLDN9 (claudin 9)
- CNTLN (centlein)
- COL4A6 (collagen type IV alpha 6 chain)
- COL5A1 (collagen type V alpha 1 chain)
- COMT (catechol-O-methyltransferase)
- DAXX (death domain associated protein)
- DHRS12 (dehydrogenase/reductase 12)
- DSP (desmoplakin)
- EED (embryonic ectoderm development)
- EGFR (epidermal growth factor receptor)
- ELK4 (ETS transcription factor ELK4)
- ELMO1 (engulfment and cell motility 1)
- EPB41L2 (erythrocyte membrane protein band 4.1 like 2)
- ERG (ETS transcription factor ERG)
- ETHE1 (ETHE1 persulfide dioxygenase)
- FERMT2 (FERM domain containing kindlin 2)
- FUBP1 (far upstream element binding protein 1)
- GAL (galanin and GMAP prepropeptide)
- GAR1 (GAR1 ribonucleoprotein)
- GFI1B (growth factor independent 1B transcriptional repressor)
- GNG11 (G protein subunit gamma 11)
- GPATCH3 (G-patch domain containing 3)
- GRK3 (G protein-coupled receptor kinase 3)
- GTF2A1 (general transcription factor IIA subunit 1)
- HCG4B (HLA complex group 4B)
- ITGB5 (integrin subunit beta 5)
- KCNJ5 (potassium inwardly rectifying channel subfamily J member 5)
- MAPKBP1 (mitogen-activated protein kinase binding protein 1)
- MLLT11 (MLLT11 transcription factor 7 cofactor)
- MYL9 (myosin light chain 9)
- OXCT1 (3-oxoacid CoA-transferase 1)
- PGRMC1 (progesterone receptor membrane component 1)
- PRKAR1B (protein kinase cAMP-dependent type I regulatory subunit beta)
- PSME2 (proteasome activator subunit 2)
- RFX5 (regulatory factor X5)
- RPN1 (ribophorin I)
- SEC61A2 (SEC61 translocon subunit alpha 2)
- TFDP1 (transcription factor Dp-1)
- WASF3 (WASP family member 3)
